Silenced gene: C11orf96
Species: Homo sapiens
Database: CM4AI KOLF21J CRISPRi Gene Perturbation Atlas, Harmonizome

Up-regulated genes (250):
ABCA10, ACVR2B, ADRB3, AHSG, AKR1C2, ALKBH4, ALKBH8, ANKHD1, ANKLE2, ANKRD34A, AQP9, ARHGAP36, ARL10, ARMCX6, ARSB, ASAH1, ASB4, ASCL1, ASTL, ATP13A4, ATP5F1B, BATF, BPIFB2, BRAT1, BSX,
BTC, C17orf113, C17orf114, C1orf146, C1orf74, C5orf46, C6orf58, C8orf48, C9orf50, CATIP, CBY2, CCDC27, CCDC66, CCR4, CD180, CD19, CD22, CD226, CD300LF, CDCP2, CDH10, CDRT15L2, CFAP99, CHRNA6, CIMAP1C,
CIMIP1, CIMIP7, CLDN34, CLEC6A, CMPK2, COL11A2, COX16, CPSF4L, CREBRF, CRH, CSF1R, CTSS, CTXND2, CXCR3, CYB561, CYP17A1, CYP26B1, CYP2A6, DDX10, DERPC, DIRAS3, DLEC1, DLL4, DMRTB1, DRD2,
DSTN, EIF4B, ETV2, EXOC3L1, EYA4, F5, FAM228A, FAM9B, FBXL7, FBXO10, FBXO36, FGF4, FUT5, GAB4, GABPB2, GAGE10, GAREM2, GATA3, GDF7, GJA10, GKN2, GLUD2, GOLGA8T, GOLGB1, GPR22,
GPR62, GPRC5D, GRIA4, GSDMA, H1-6, H2AC1, H2BC12, HBG2, HES3, IDO2, IFITM10, ITGB7, ITGBL1, IZUMO1, JAML, KATNAL1, KAZALD1, KCNA6, KHDC3L, KIF4B, KLF4, KLHL35, KRABD1, KRT80, LEPROTL1,
LIG4, LOC102724877, LRRC10B, LRRC46, MAJIN, MATK, MCRIP2, MED12L, MEIG1, MFAP5, MMP13, MOBP, MS4A13, NCKAP1L, NCR1, NECTIN3, NEU4, NOX1, NR4A3, NRN1, NRXN3, OPRL1, OR13A1, OR14A2, OR2AT4,
OR2L2, OR4M2, OR51A7, OR5K1, OTOF, PCDHGB3, PCNX2, PDE8B, PDF, PERM1, PF4V1, PGBDF, PHGR1, PI4K2B, PMFBP1, PMP2, PNMA8B, PODN, PON1, PRPH, PRR4, PRSS36, PSD2, PTPRQ, QRFP,
RABGEF1, RASA4, RGS9BP, RIN1, RLN3, RNASE11, RPTOR, RSPH10B, RSPO3, RYBP, SAA2, SALL1, SCARF1, SCG2, SERPINB2, SERPINB5, SETD1B, SHCBP1L, SIGLEC7, SLC10A6, SLC16A7, SLC17A6, SLC26A1, SLC2A2, SLC36A3,
SLC46A2, SLC6A18, SLCO1A2, SLCO2A1, SMIM5, SNRNP27, SOWAHA, SOX14, SPANXC, SPINK14, SPINK7, SPRR2F, SST, SVOP, SYNJ2BP, TAS2R10, THBD, THY1, TLR6, TMEM35A, TNR, TP53INP2, TPPP2, TPSD1, TPTE,
TRPV3, TRPV4, TSPAN8, TSSK4, UBL4B, UBTD1, UPK3BL1, USP24, USP30, UTP25, UTS2R, VTN, WDR93, WFDC11, WFDC8, WNT7A, WNT8B, XCL1, ZBED6, ZNF236, ZNF492, ZNF594, ZNF705G, ZNF777, ZNF98
